Organism: Homo sapiens
Source: Harmonizome dataset CMAP Signatures of Differentially Expressed Genes for Small Molecules
Set type: small molecule perturbation
Association: gene-small molecule associations by differential expression of gene following small molecule perturbation
Measurement: gene expression by microarray

Increased expression (100):
- ALDH7A1 (aldehyde dehydrogenase 7 family member A1)
- ATF3 (activating transcription factor 3)
- ATOSB (atos homolog B)
- BHLHE40 (basic helix-loop-helix family member e40)
- BLZF1 (basic leucine zipper nuclear factor 1)
- C8ORF60
- CAMK4 (calcium/calmodulin dependent protein kinase IV)
- CGA (glycoprotein hormones, alpha polypeptide)
- COBLL1 (cordon-bleu WH2 repeat protein like 1)
- CYP2C9 (cytochrome P450 family 2 subfamily C member 9)
- DDIT3 (DNA damage inducible transcript 3)
- DDIT4 (DNA damage inducible transcript 4)
- DDX60 (DExD/H-box helicase 60)
- DHRS2 (dehydrogenase/reductase 2)
- DNAJB9 (DnaJ heat shock protein family (Hsp40) member B9)
- DUSP1 (dual specificity phosphatase 1)
- DUSP10 (dual specificity phosphatase 10)
- DUSP4 (dual specificity phosphatase 4)
- EGR1 (early growth response 1)
- EGR3 (early growth response 3)
- ELMO2 (engulfment and cell motility 2)
- EMC3 (ER membrane protein complex subunit 3)
- FOS (Fos proto-oncogene, AP-1 transcription factor subunit)
- FOSB (FosB proto-oncogene, AP-1 transcription factor subunit)
- FUT6 (fucosyltransferase 6)
- GADD45A (growth arrest and DNA damage inducible alpha)
- GADD45B (growth arrest and DNA damage inducible beta)
- GBP1 (guanylate binding protein 1)
- GEM (GTP binding protein overexpressed in skeletal muscle)
- GNAQ (G protein subunit alpha q)
- GPM6B (glycoprotein M6B)
- GPR87 (G protein-coupled receptor 87)
- H3C2 (H3 clustered histone 2)
- H4C4 (H4 clustered histone 4)
- H4C8 (H4 clustered histone 8)
- HBEGF (heparin binding EGF like growth factor)
- HERPUD1 (homocysteine inducible ER protein with ubiquitin like domain 1)
- HLA-DMA (major histocompatibility complex, class II, DM alpha)
- HMOX1 (heme oxygenase 1)
- HNMT (histamine N-methyltransferase)
- HSD17B11 (hydroxysteroid 17-beta dehydrogenase 11)
- HSPA6 (heat shock protein family A (Hsp70) member 6)
- IER2 (immediate early response 2)
- IFIT1 (interferon induced protein with tetratricopeptide repeats 1)
- IFIT2 (interferon induced protein with tetratricopeptide repeats 2)
- IL23A (interleukin 23 subunit alpha)
- INHBE (inhibin subunit beta E)
- INSIG1 (insulin induced gene 1)
- IRF9 (interferon regulatory factor 9)
- IRS2 (insulin receptor substrate 2)
- JUN (Jun proto-oncogene, AP-1 transcription factor subunit)
- KDM6A (lysine demethylase 6A)
- KLF2 (KLF transcription factor 2)
- KLF6 (KLF transcription factor 6)
- KLHL24 (kelch like family member 24)
- KRT2 (keratin 2)
- LAIR1 (leukocyte associated immunoglobulin like receptor 1)
- LRP12 (LDL receptor related protein 12)
- LY6G6C (lymphocyte antigen 6 family member G6C)
- MAFF (MAF bZIP transcription factor F)
- MARS1 (methionyl-tRNA synthetase 1)
- MT1E (metallothionein 1E)
- MT1F (metallothionein 1F)
- MT1G (metallothionein 1G)
- MT1H (metallothionein 1H)
- MT1HL1 (metallothionein 1H like 1)
- MT1X (metallothionein 1X)
- MT2A (metallothionein 2A)
- MZF1 (myeloid zinc finger 1)
- NF1 (neurofibromin 1)
- NR4A2 (nuclear receptor subfamily 4 group A member 2)
- OASL (2'-5'-oligoadenylate synthetase like)
- PHLDA1 (pleckstrin homology like domain family A member 1)
- PLCB3 (phospholipase C beta 3)
- PMAIP1 (phorbol-12-myristate-13-acetate-induced protein 1)
- PPP1R15A (protein phosphatase 1 regulatory subunit 15A)
- PROX1 (prospero homeobox 1)
- RBFOX1 (RNA binding fox-1 homolog 1)
- RCAN1 (regulator of calcineurin 1)
- RELB (RELB proto-oncogene, NF-kB subunit)
- RIGI (RNA sensor RIG-I)
- S100A2 (S100 calcium binding protein A2)
- SAT1 (spermidine/spermine N1-acetyltransferase 1)
- SEC24D (SEC24 homolog D, COPII component)
- SEMA4A (semaphorin 4A)
- SLC30A1 (solute carrier family 30 member 1)
- SLC7A11 (solute carrier family 7 member 11)
- STS (steroid sulfatase)
- TH (tyrosine hydroxylase)
- TNFAIP3 (TNF alpha induced protein 3)
- TPSG1 (tryptase gamma 1)
- TRIB1 (tribbles pseudokinase 1)
- TSC22D3 (TSC22 domain family member 3)
- VEGFA (vascular endothelial growth factor A)
- VGLL3 (vestigial like family member 3)
- VPS50 (VPS50 subunit of EARP/GARPII complex)
- VTCN1 (V-set domain containing T cell activation inhibitor 1)
- ZC3H7B (zinc finger CCCH-type containing 7B)
- ZKSCAN3 (zinc finger with KRAB and SCAN domains 3)
- ZSCAN32 (zinc finger and SCAN domain containing 32)

Decreased expression (97):
LOC730101, TESC, DENND4A, FAM50B, TTC33, RPS6KA4, CPT2, GNB1L, DSCAM, CPAP, RNF146, CCDC88C, SGTA, ZNF692, CTNNBIP1, RNF43, KCNMB4, SARS2, KAZALD1, FAM169A, FBXO31, RIC8B, LOC100286895, SPINK5, PLEKHO2,
SCPEP1, TEFM, ATP8B2, XPNPEP3, CEP97, CIDEC, UGGT2, PRKCD, CCNL2, RNF31, MECR, MYO1F, FAAP100, OSGEPL1, FAM110B, B3GNT4, LRRC20, CBX7, BMAL2, SULT2B1, LRRC42, TRAIP, LCP1, CISH, RIBC2,
HS3ST3A1, MLYCD, LIN7B, SH2B3, RNF19A, B3GNT1, HPS6, SLC25A23, LSM2, MYL5, TUBG2, CHMP6, ADORA2B, ZNF365, NPFFR1, USP27X, DESI1, USB1, TUBA3D, MED9, BAG4, GABRB2, TEDC2, TUBA3C, ZBED1,
B4GALNT1, MCRS1, TRMT2A, ALKBH4, SLC12A5, RFNG, RNASEL, DCAF16, SUV39H2, PRKX, PLEK2, PYCR3, FAM86C1P, ITPKB, MRM1, SREK1IP1, ONECUT2, DNAL4, TPST2, PLEKHO1, ZNF639, CWC25

Gene list: prenylamine-5489
